Organism: Homo sapiens
Source: Harmonizome dataset Tahoe Therapeutics Tahoe 100M Perturbation Atlas
Set type: drug perturbation
Association: gene-drug perturbation associations by differential expression of gene following drug perturbation
Measurement: gene expression by RNA-seq

Increased expression (100):
- AKAP12 (A-kinase anchoring protein 12)
- MT2A (metallothionein 2A)
- UACA (uveal autoantigen with coiled-coil domains and ankyrin repeats)
- STC1 (stanniocalcin 1)
- MSN (moesin)
- POTEF (POTE ankyrin domain family member F)
- ITGA2 (integrin subunit alpha 2)
- NDRG1 (N-myc downstream regulated 1)
- IGFBP3 (insulin like growth factor binding protein 3)
- RPS6 (ribosomal protein S6)
- ERRFI1 (ERBB receptor feedback inhibitor 1)
- EGFR (epidermal growth factor receptor)
- MYH9 (myosin heavy chain 9)
- PDLIM5 (PDZ and LIM domain 5)
- PCBP2 (poly(rC) binding protein 2)
- PLOD2 (procollagen-lysine,2-oxoglutarate 5-dioxygenase 2)
- MCL1 (MCL1 apoptosis regulator, BCL2 family member)
- RPS2 (ribosomal protein S2)
- PITPNC1 (phosphatidylinositol transfer protein cytoplasmic 1)
- EPAS1 (endothelial PAS domain protein 1)
- FRMD6 (FERM domain containing 6)
- FLNB (filamin B)
- HIVEP2 (HIVEP zinc finger 2)
- GBE1 (1,4-alpha-glucan branching enzyme 1)
- AXL (AXL receptor tyrosine kinase)
- HNRNPA1 (heterogeneous nuclear ribonucleoprotein A1)
- LAMC2 (laminin subunit gamma 2)
- ELL2 (elongation factor for RNA polymerase II 2)
- KTN1 (kinectin 1)
- APLP2 (amyloid beta precursor like protein 2)
- PRRC2C (proline rich coiled-coil 2C)
- SIPA1L3 (signal induced proliferation associated 1 like 3)
- HSP90B1 (heat shock protein 90 beta family member 1)
- ESYT2 (extended synaptotagmin 2)
- SPATS2 (spermatogenesis associated serine rich 2)
- USP47 (ubiquitin specific peptidase 47)
- TBC1D8 (TBC1 domain family member 8)
- ZFP36 (ZFP36 zinc finger CCCH-type)
- TAF15 (TATA-box binding protein associated factor 15)
- SMAD3 (SMAD family member 3)
- PICALM (phosphatidylinositol binding clathrin assembly protein)
- OPTN (optineurin)
- FAM13A (family with sequence similarity 13 member A)
- PKM (pyruvate kinase M1/2)
- ADM (adrenomedullin)
- FA2H (fatty acid 2-hydroxylase)
- BNIP3 (BCL2 interacting protein 3)
- NEDD4 (NEDD4 E3 ubiquitin protein ligase)
- USP34 (ubiquitin specific peptidase 34)
- SAMD4A (sterile alpha motif domain containing 4A)
- SMG1 (SMG1 nonsense mediated mRNA decay associated PI3K related kinase)
- SLC2A3 (solute carrier family 2 member 3)
- DUSP5 (dual specificity phosphatase 5)
- MAP7 (microtubule associated protein 7)
- LTBP4 (latent transforming growth factor beta binding protein 4)
- SHB (SH2 domain containing adaptor protein B)
- CRIM1 (cysteine rich transmembrane BMP regulator 1)
- PXYLP1 (2-phosphoxylose phosphatase 1)
- DSPP (dentin sialophosphoprotein)
- VCL (vinculin)
- RPL3 (ribosomal protein L3)
- HDGF (heparin binding growth factor)
- SPTBN1 (spectrin beta, non-erythrocytic 1)
- TNS1 (tensin 1)
- FOSL1 (FOS like 1, AP-1 transcription factor subunit)
- RPL21 (ribosomal protein L21)
- SMYD3 (SET and MYND domain containing 3)
- SHANK2 (SH3 and multiple ankyrin repeat domains 2)
- RPL7 (ribosomal protein L7)
- WNK1 (WNK lysine deficient protein kinase 1)
- GPRC5A (G protein-coupled receptor class C group 5 member A)
- SERPINB1 (serpin family B member 1)
- RPS6KA3 (ribosomal protein S6 kinase A3)
- CHD1L (chromodomain helicase DNA binding protein 1 like)
- CSGALNACT2 (chondroitin sulfate N-acetylgalactosaminyltransferase 2)
- CCNL1 (cyclin L1)
- SFPQ (splicing factor proline and glutamine rich)
- FMNL2 (formin like 2)
- GOLGA4 (golgin A4)
- FAM13B (family with sequence similarity 13 member B)
- GPC6 (glypican 6)
- ANGPTL4 (angiopoietin like 4)
- CCNY (cyclin Y)
- HNRNPDL (heterogeneous nuclear ribonucleoprotein D like)
- BNIP3L (BCL2 interacting protein 3 like)
- PPP1R15A (protein phosphatase 1 regulatory subunit 15A)
- AGAP1 (ArfGAP with GTPase domain, ankyrin repeat and PH domain 1)
- PRKCE (protein kinase C epsilon)
- DYNC1H1 (dynein cytoplasmic 1 heavy chain 1)
- CNTN1 (contactin 1)
- BTG1 (BTG anti-proliferation factor 1)
- GIGYF2 (GRB10 interacting GYF protein 2)
- DOCK5 (dedicator of cytokinesis 5)
- BACE2 (beta-secretase 2)
- FOXP1 (forkhead box P1)
- VPS35 (VPS35 retromer complex component)
- IRAK2 (interleukin 1 receptor associated kinase 2)
- VEGFA (vascular endothelial growth factor A)
- EIF4A2 (eukaryotic translation initiation factor 4A2)
- LAMC1 (laminin subunit gamma 1)

Decreased expression (100):
- SERPINE1 (serpin family E member 1)
- ANXA2 (annexin A2)
- TMSB10 (thymosin beta 10)
- CYP24A1 (cytochrome P450 family 24 subfamily A member 1)
- TXNRD1 (thioredoxin reductase 1)
- AKR1C2 (aldo-keto reductase family 1 member C2)
- PAPPA (pappalysin 1)
- NAMPT (nicotinamide phosphoribosyltransferase)
- IGFBP4 (insulin like growth factor binding protein 4)
- FTL (ferritin light chain)
- MDM2 (MDM2 proto-oncogene)
- RPS24 (ribosomal protein S24)
- TPT1 (tumor protein, translationally-controlled 1)
- IGF1R (insulin like growth factor 1 receptor)
- HSPA5 (heat shock protein family A (Hsp70) member 5)
- GAPDH (glyceraldehyde-3-phosphate dehydrogenase)
- FTH1 (ferritin heavy chain 1)
- PARP14 (poly(ADP-ribose) polymerase family member 14)
- OSMR (oncostatin M receptor)
- ACTG1 (actin gamma 1)
- NAP1L1 (nucleosome assembly protein 1 like 1)
- S100A10 (S100 calcium binding protein A10)
- YWHAE (tyrosine 3-monooxygenase/tryptophan 5-monooxygenase activation protein epsilon)
- RRBP1 (ribosome binding protein 1)
- NCOA7 (nuclear receptor coactivator 7)
- CD55 (CD55 molecule (Cromer blood group))
- KRT7 (keratin 7)
- KYNU (kynureninase)
- RNF213 (ring finger protein 213)
- STAT1 (signal transducer and activator of transcription 1)
- RPL23 (ribosomal protein L23)
- USP3 (ubiquitin specific peptidase 3)
- TMSB4X (thymosin beta 4 X-linked)
- DDX5 (DEAD-box helicase 5)
- MKLN1 (muskelin 1)
- COXFA4L3 (cytochrome c oxidase associated subunit FA4L3)
- TNS3 (tensin 3)
- PTMA (prothymosin alpha)
- RAD21 (RAD21 cohesin complex component)
- ARL6IP1 (ARL6 interacting reticulophagy regulator 1)
- BIRC6 (baculoviral IAP repeat containing 6)
- ANXA1 (annexin A1)
- CNOT2 (CCR4-NOT transcription complex subunit 2)
- TRIO (trio Rho guanine nucleotide exchange factor)
- KDM3A (lysine demethylase 3A)
- AOPEP (aminopeptidase O (putative))
- AHNAK (AHNAK nucleoprotein)
- EHBP1 (EH domain binding protein 1)
- TKT (transketolase)
- KRT81 (keratin 81)
- BMAL2 (basic helix-loop-helix ARNT like 2)
- BHLHE40 (basic helix-loop-helix family member e40)
- ACTN4 (actinin alpha 4)
- PTPRJ (protein tyrosine phosphatase receptor type J)
- AGFG1 (ArfGAP with FG repeats 1)
- PGK1 (phosphoglycerate kinase 1)
- PLSCR1 (phospholipid scramblase 1)
- ATG7 (autophagy related 7)
- GLIS3 (GLIS family zinc finger 3)
- ANKRD28 (ankyrin repeat domain 28)
- SOD2 (superoxide dismutase 2)
- USP9X (ubiquitin specific peptidase 9 X-linked)
- FGD6 (FYVE, RhoGEF and PH domain containing 6)
- NRP1 (neuropilin 1)
- AKR1C1 (aldo-keto reductase family 1 member C1)
- DENND4A (DENN domain containing 4A)
- SMURF2 (SMAD specific E3 ubiquitin protein ligase 2)
- KLF6 (KLF transcription factor 6)
- TFG (trafficking from ER to golgi regulator)
- TAX1BP1 (Tax1 binding protein 1)
- RPS21 (ribosomal protein S21)
- ABCC3 (ATP binding cassette subfamily C member 3)
- RAI14 (retinoic acid induced 14)
- KCTD9 (potassium channel tetramerization domain containing 9)
- SBF2 (SET binding factor 2)
- VIM (vimentin)
- ABTB2 (ankyrin repeat and BTB domain containing 2)
- EIF4A1 (eukaryotic translation initiation factor 4A1)
- ARF1 (ARF GTPase 1)
- MT1X (metallothionein 1X)
- HNRNPU (heterogeneous nuclear ribonucleoprotein U)
- CALM2 (calmodulin 2)
- ZFAND3 (zinc finger AN1-type containing 3)
- AKR1B1 (aldo-keto reductase family 1 member B)
- SH3KBP1 (SH3 domain containing kinase binding protein 1)
- IARS1 (isoleucyl-tRNA synthetase 1)
- SLC38A1 (solute carrier family 38 member 1)
- RPL4 (ribosomal protein L4)
- SRGN (serglycin)
- RPS27A (ribosomal protein S27a)
- LMNA (lamin A/C)
- OLA1 (Obg like ATPase 1)
- FBXL2 (F-box and leucine rich repeat protein 2)
- CANX (calnexin)
- RAP1B (RAP1B, member of RAS oncogene family)
- RBM39 (RNA binding motif protein 39)
- SCD (stearoyl-CoA desaturase)
- RAB1A (RAB1A, member RAS oncogene family)
- UBC (ubiquitin C)
- KRT18 (keratin 18)

Set: L-Thyroxine (sodium salt pentahydrate)_A549
L-Thyroxine (sodium salt pentahydrate) perturbation in A549 cell line (Tahoe Therapeutics)
